Organism: Homo sapiens
Source: Harmonizome dataset CM4AI KOLF21J CRISPRi Gene Perturbation Atlas
Set type: gene perturbation
Association: gene-gene perturbation associations by differential expression of gene A following perturbation of gene B
Measurement: gene expression by RNA-seq

Increased expression (196):
LOX, TRIM10, UGT1A1, CELA3A, CELA3B, OR2B6, GLYAT, TOMM20L, SIRPB1, AKR1C2, TNFRSF6B, CFHR3, COL7A1, LILRA6, SELPLG, AKR7L, PI16, KLRK1, CELF6, CABS1, KCNJ9, NEU4, GPR101, NAA11, VSX1,
LGALS2, CPLX1, CLCF1, LHX1, TECTB, SOWAHB, CRX, MYOM2, SPINT3, REN, TRIM74, MS4A14, UMODL1, KCNE2, CD69, PODN, GPR6, H2BK1, CCDC198, GGTA1, SELE, DDC, MCHR1, CD300LF, GPR33,
SRGN, ANKRD40CL, RTL9, SMIM35, LHFPL7, ARMH2, CBY2, DEUP1, DUSP29, DIPK1C, CFAP157, FIMP1, TMT1B, ZNF705B, UROC1, GAST, FAM124A, CLDN2, PTPRC, CCIN, RAB41, ACTL10, TMEM235, IL5, ATP4B,
CSAG2, PCDHGC4, CAPN8, ORC1, KCNT1, SLC9A3, MYH13, TBX20, KCNF1, BTNL2, AQP8, DUOX2, SCML4, WFDC6, FAM177B, POU2AF1, ODF1, EFCAB3, MYF5, FNDC1, CALML5, PRSS57, PRSS54, ZNF676, TSPAN32,
MUC5AC, FEZF2, VAX1, FOXE1, PPP1R14D, OR8J1, WNT10B, C10orf105, LRRN4, FKBP1C, SMPD1, ZNF831, LRRC24, CAPSL, CD28, OR14J1, CYP26B1, C8orf89, KLK12, UTS2R, PRR35, CPA1, PRSS38, PRSS37, CALM1,
AMER2, NLRP6, MMEL1, XCR1, DAND5, SLCO1C1, PSMA8, GH1, ARGFX, GALNT15, LRRC74B, PGM5, AMER3, SLC7A4, NEUROD1, OR6B1, ANKRD30B, TBC1D28, TECRL, NUTM2A, DSPP, PACRGL, SYNCRIP, GDPD4, MFAP4,
TMEM217, CTNNB1, HIP1, FZD4, CNOT7, LIN28B, ARCN1, NFS1, DENR, NUF2, CACNA1E, BMP4, ZNF385B, MARCHF7, DLG2, CENPVL3, ASB2, KLLN, AJUBA, PLRG1, CKB, OR52E5, SLC46A1, MPPED2, C11orf16,
PSKH2, L2HGDH, PTAFR, UACA, NR2C1, APBB3, DNAAF5, TANC2, DIPK1A, SMAD2, USP34, ZNF732, ANKRD12, KNTC1, KCNMB3, ARFIP2, WSCD2, ZNF181, SERPINB9, MYD88, EML5

Decreased expression (90):
- SLC37A2 (solute carrier family 37 member 2)
- BCO2 (beta-carotene oxygenase 2)
- TMEM229A (transmembrane protein 229A)
- NPAS4 (neuronal PAS domain protein 4)
- FGF17 (fibroblast growth factor 17)
- ZC3H11A (zinc finger CCCH-type containing 11A)
- SACK1A (scaffolding CK1 anchoring protein A)
- TGM1 (transglutaminase 1)
- ADAM32 (ADAM metallopeptidase domain 32)
- SLC4A9 (solute carrier family 4 member 9)
- VPREB3 (V-set pre-B cell surrogate light chain 3)
- PCDHGA11 (protocadherin gamma subfamily A, 11)
- MLST8 (MTOR associated protein MLST8)
- SLC23A3 (solute carrier family 23 member 3)
- CXCL1 (C-X-C motif chemokine ligand 1)
- PTGER2 (prostaglandin E receptor 2)
- SPTB (spectrin beta, erythrocytic)
- ACOT12 (acyl-CoA thioesterase 12)
- IL6 (interleukin 6)
- ALPK1 (alpha kinase 1)
- GNA15 (G protein subunit alpha 15)
- ACTR3C (actin related protein 3C)
- VSIG1 (V-set and immunoglobulin domain containing 1)
- EGR2 (early growth response 2)
- IMPG2 (interphotoreceptor matrix proteoglycan 2)
- TMPPE (transmembrane protein with metallophosphoesterase domain)
- MYH7B (myosin heavy chain 7B)
- DNAAF1 (dynein axonemal assembly factor 1)
- ADAM12 (ADAM metallopeptidase domain 12)
- WDR93 (WD repeat domain 93)
- S100A1 (S100 calcium binding protein A1)
- OPLAH (5-oxoprolinase, ATP-hydrolysing)
- MAPK8IP2 (mitogen-activated protein kinase 8 interacting protein 2)
- ZSCAN4 (zinc finger and SCAN domain containing 4)
- LCT (lactase)
- ALOX12 (arachidonate 12-lipoxygenase, 12S type)
- MAP7D3 (MAP7 domain containing 3)
- AQP3 (aquaporin 3 (Gill blood group))
- KCNK2 (potassium two pore domain channel subfamily K member 2)
- SLC47A2 (solute carrier family 47 member 2)
- OST4 (oligosaccharyltransferase complex subunit 4, non-catalytic)
- KCNMB1 (potassium calcium-activated channel subfamily M regulatory beta subunit 1)
- ARHGAP15 (Rho GTPase activating protein 15)
- SMIM47 (small integral membrane protein 47)
- PCDHB13 (protocadherin beta 13)
- POTEJ (POTE ankyrin domain family member J)
- PKIG (cAMP-dependent protein kinase inhibitor gamma)
- KIFAP3 (kinesin associated protein 3)
- CCNT1 (cyclin T1)
- ZNF569 (zinc finger protein 569)
- TKT (transketolase)
- PARVB (parvin beta)
- ZNF649 (zinc finger protein 649)
- PTPN18 (protein tyrosine phosphatase non-receptor type 18)
- DHX32 (DEAH-box helicase 32 (putative))
- ABTB2 (ankyrin repeat and BTB domain containing 2)
- PYGM (glycogen phosphorylase, muscle associated)
- SLC10A4 (solute carrier family 10 member 4)
- BHMT (betaine--homocysteine S-methyltransferase)
- TRAIP (TRAF interacting protein)
- MORC2 (MORC family CW-type zinc finger 2)
- PTGFRN (prostaglandin F2 receptor inhibitor)
- QARS1 (glutaminyl-tRNA synthetase 1)
- PLEKHH1 (pleckstrin homology, MyTH4 and FERM domain containing H1)
- RCC1L (RCC1 like)
- RCSD1 (RCSD domain containing 1)
- GFUS (GDP-L-fucose synthase)
- IFIT3 (interferon induced protein with tetratricopeptide repeats 3)
- F10 (coagulation factor X)
- GPX4 (glutathione peroxidase 4)
- SSPN (sarcospan)
- RBPMS2 (RNA binding protein, mRNA processing factor 2)
- PKN1 (protein kinase N1)
- LAMA5 (laminin subunit alpha 5)
- CNNM1 (cyclin and CBS domain divalent metal cation transport mediator 1)
- CNTROB (centrobin, centriole duplication and spindle assembly protein)
- IGSF10 (immunoglobulin superfamily member 10)
- CD1D (CD1d molecule)
- C1GALT1 (core 1 synthase, glycoprotein-N-acetylgalactosamine 3-beta-galactosyltransferase 1)
- POLR2G (RNA polymerase II subunit G)
- KLF3 (KLF transcription factor 3)
- DGKH (diacylglycerol kinase eta)
- NDUFS4 (NADH:ubiquinone oxidoreductase subunit S4)
- REEP2 (receptor accessory protein 2)
- APOBEC3C (apolipoprotein B mRNA editing enzyme catalytic subunit 3C)
- HSP90B1 (heat shock protein 90 beta family member 1)
- IGLON5 (IgLON family member 5)
- SLC16A6 (solute carrier family 16 member 6)
- PLK4 (polo like kinase 4)
- DNAJC16 (DnaJ heat shock protein family (Hsp40) member C16)

Gene list: PLOD1
procollagen-lysine, 2-oxoglutarate 5-dioxygenase 1. Lysyl hydroxylase is a membrane-bound homodimeric protein localized to the cisternae of the endoplasmic reticulum. The enzyme (cofactors iron and ascorbate) catalyzes the hydroxylation of lysyl residues in collagen-like peptides. The resultant hydroxylysyl groups are attachment sites for carbohydrates in collagen and thus are critical for the stability of intermolecular crosslinks. Some patients with Ehlers-Danlos syndrome type VI have deficiencies in lysyl hydroxylase activity. [provided by RefSeq, Jul 2008] (NCBI Entrez Gene Database, 5351)
